Perturbed factor: SRF (DataSet_03_254)
Species: Homo sapiens
Database: KnockTF
Method: differential expression after knockdown or knockout of a transcription factor or cofactor; direction is not given

Most changed genes, in the source's order (500):
MT1F, TFF1, CAMK2N1, PLA2G2A, ADRA2A, GPNMB, MT1H, MT2A, CRISP3, COL5A2, MT1X, RFX6, TIPRL, S100P, PTGFR, C4orf46, KAT2B, CXCR4, RRM2, ARL1, PTTG1, UHRF1, PBK, DFFB, HMMR,
SYNGR3, AQP11, LMNB1, PLP2, NUSAP1, AZGP1, RBM24, GCG, GEMIN5, BUB1B, BET1, TUBA1A, MAP2, STK39, CDC20, DRAM1, CPNE1, SERPIND1, CCDC83, SACK1D, OXCT1, LGALS8, CSPG5, CEP55, CKS2,
PXDN, DNAJC3, BANK1, GLYATL2, TPX2, RILPL2, UBE2C, SEC23A, NRARP, B3GAT3, SLC4A4, KIF11, GGTLC1, ADD3, SNX10, MYC, CUL4B, RHOU, DUSP5, SYT4, TWNK, LGALS3BP, NTS, MT1G, CDS1,
TP53, SRPRA, ATP11C, TNFSF4, FOXM1, BID, RIT1, RAB27A, FAAH, METRNL, TTR, CCDC78, BRMS1L, TIMP2, NMU, NUAK1, SERHL2, SLC44A3, SMARCA5, SLC1A1, PRKX, LRRN1, PRC1, ADIPOR1, MELK,
CRIPAK, PBX3, ITGAV, PAM, BTG2, PRNP, SEPHS2, MFN1, SPRYD4, TUBB6, NUCB2, MAGT1, ZNF32, BZW2, MALL, YRDC, SLITRK6, KIF4A, PTAR1, SOX9, SLC45A3, IGSF5, MTF1, IFI27, GGH,
ZBTB43, DLGAP5, APPL1, GBP2, KIF20A, IL32, COLCA1, FKBP1B, PEX11A, DHRS13, DDB2, CCL20, REG4, ENO2, SERPINA3, EMB, CMTM4, YAP1, SH3BGRL2, NUDT2, LDAF1, UGT2B17, IFITM1, ATP13A3, GPR158,
MBD2, IL17RB, VAMP2, CHD3, BLNK, APOD, TMEM140, CGN, TTTY15, USP36, FKBP11, ZNF165, SEMA3C, POLR1F, HMOX1, KLF4, ALOX15, OASL, NDC80, LTAP1, BIRC5, PPM1H, ZNF211, PPIL3, F5,
NBL1, C1orf116, TMEM41B, NUF2, GCN1, MAD2L1, RTN1, NXT1, CDC25A, MNAT1, SNAI2, DGAT1, NAT1, CDCA3, ID1, ANLN, ULK3, TYRP1, HJURP, DYRK2, CKS1B, DHX33, CDCA5, HSPA4L, UTRN,
RWDD4, TNFAIP1, ZNF559, TM7SF3, PKIB, LMNB2, RNASE4, SLC4A11, DNAJB9, EXOSC6, BBS4, COX7B2, SAR1B, SLC39A10, SLC7A11, SLC31A1, E2F8, PEX39, PI4KA, CCNB1, TXNIP, OTUD3, SOX8, CRIM1, NKX3-1,
CD177, NCAPD2, ABCG2, WDR82, CYP2J2, OAT, PUS1, CRLF3, EXTL2, RAC1, H1-2, PCLAF, TYMS, RANBP6, FIG4, TOP2A, UNC13B, SAMD13, CAMK2D, DTL, TULP4, FRAT2, LNPK, NEDD4, MAPK8IP3,
PFKFB2, SUCLG2, TMEM268, IER5, TCF19, SYPL1, MASTL, CENPV, SGMS2, TRAM1L1, RNF44, RAP2C, TIPARP, RAVER1, TTC19, C6orf120, GFPT1, SAMD8, BTBD10, RSAD1, GNAI1, FSIP1, DEPDC1B, TRIP13, CRYZ,
BCAP29, ABLIM1, MAL2, TRIM47, BRAF, C1orf226, IL13RA1, AGPS, ABHD5, VASH2, F2RL1, H2BC21, BAX, SAMTOR, DAXX, TTC31, TLE6, CYP3A5, AR, IL6R, GTF2E1, MMP10, AKTIP, DYNLT2B, TAPBPL,
SLC41A3, SPAG5, HMG20A, DUSP28, MDK, SDC1, HHIPL2, PACRG, NIBAN1, JAKMIP1, COMMD1, H4C11, PLCB4, CACNA2D2, POLR3D, OIP5, ABHD6, HOMER1, FKBP14, ZNF385B, DROSHA, PLPP2, NAA40, SMAGP, MTMR6,
TCEAL1, SGO2, CCDC126, RAD51AP1, NDUFAF4, PPP6R3, TAF5, THRB, ZNF300, CCL8, SNRNP200, DNASE2B, GABARAPL1, BNIP2, ADORA2B, ELAVL1, ANG, DBF4, ADAM7, SECTM1, FOXJ3, ADAM32, RABEP2, TK1, SLC26A2,
DSEL, TTYH3, GINS1, DUT, THOC6, ZNF615, ADH5, ACBD5, RGS2, H2AC17, DDX46, SERPINI1, ENOX1, ZMYND12, POMP, SECISBP2L, FICD, AGPAT3, ZNF613, HSP90B1, FOXQ1, LPP, GNPDA1, CDKN1A, THG1L,
ARF5, VRK1, VLDLR, TMEM170B, SLC17A5, TLCD3A, CELSR2, DGKH, THNSL1, CSGALNACT1, TPRA1, GON7, HMGN4, GRPEL2, ZMAT3, COL4A5, ANKRD22, SNX27, RAB36, BMAL1, ADRB2, ASB13, NUDT5, ENTPD5, SLC6A6,
ARL13B, NUDT21, CYP11A1, ZBTB20, RPIA, LOC90246, SFXN1, SPECC1, SLC16A6, IMPDH2, LAMC1, CDC37L1, KIF2C, PAN2, DTWD2, MMP16, PDGFRL, RRN3, SOAT1, PWP1, KLF10, BIK, DYNLRB2, B3GALNT2, CREBL2,
KTN1, ARHGAP19, SFN, GTF3C2, EGF, RBBP8, DGAT2, SMAP2, DDIT4L, CDK4, H4C8, EFNB2, SIPA1L2, TBC1D23, DHRS11, USP47, LDLRAD3, INPP4B, NT5DC1, TSEN15, ROBO1, TAF1D, COPZ1, ME1, HMGCS2,
CTH, MIGA1, EZH2, SF3A2, RBM7, LYAR, DEGS1, DEFB132, GBP1, SFT2D2, DHTKD1, GAL, KLHL23, SOX11, SDK1, EPHX2, DHRS2, STXBP5L, ZNF195, PTPN21, GPR63, AMPD2, TMEM123, SETBP1, SYBU,
HECTD3, SPC25, H2BC6, TSN, PAPSS1, ID2, KDM1A, SLC7A5, DNAAF5, RSAD2, HAGHL, TMEM38B, DEPDC1, CLMN, OR7E37P, PUS7, ELF4, STYK1, GPD2, MCM2, KCNS3, WWTR1, YOD1, ENPP5, PALMD
